Experiment: ADNP DEFICIENCY  NULL MUTATION MOUSE GSE4068 CREEDSID GENE 719 DOWN
Species: Mus musculus (genes given as human orthologs)
Database: ChEA3 benchmark signatures
Content: genes that go down after a single transcription factor is knocked out, knocked down or overexpressed (GEO study)

Genes (355):
AAMP, ACTC1, AHSA1, AKR1A1, AMD1, ANAPC5, ANP32A, ANP32E, AP1B1, ARHGDIA, ARL2BP, ARL6IP4, ATP2A2, ATP5F1A, ATP5F1B, ATP5MC1, ATP5MC3, ATP5PF, ATP5PO, AURKA, BANF1, BASP1, BEX3, BIRC5, BUD31,
BZW1, CACYBP, CALM1, CALR, CALU, CAPRIN1, CARM1, CCNA2, CCND1, CCND2, CCNI, CD24, CDC34, CDC37, CDH11, CDK1, CDK2AP1, CDK4, CDK9, CDV3, CENPA, CGGBP1, CHCHD2, CHTF8, CKB,
CKS1B, CKS2, CNOT3, CNOT6, COL26A1, COL2A1, COX5A, COX6A1, CRABP1, CRABP2, CRIP2, CS, CSDE1, CTBP1, CTNNB1, CYC1, CYCS, DAXX, DBN1, DCAKD, DCTN2, DCTPP1, DDAH2, DHX15, DLK1,
DNAJA1, DNAJC7, DNAJC9, DPF2, DYNLL1, DYNLL2, EEF1G, EHMT2, EI24, EIF3G, EIF4A1, EIF4G1, EIF4G2, EIF4H, EIF5, EIF5A, ELAVL1, EMG1, ENAH, ERO1A, FABP5, FABP7, FEN1, FEZ1, FKBP4,
FSCN1, FUS, GAS1, GNG10, GSTP1, H1-10, H2AX, H2AZ1, H2AZ2, H3-3A, HINT1, HMGA2, HMGB1, HMGB3, HNRNPA2B1, HNRNPA3, HNRNPF, HNRNPH1, HNRNPL, HNRNPLL, HNRNPU, HP1BP3, HSP90AA1, HSPA5, HSPA8,
HSPH1, IGFBP4, IGFBP5, JUND, KDELR1, KPNA2, KPNB1, LIMD2, LITAF, LRRC59, LSM2, LSM3, LYPLA2, MACROH2A1, MAD2L1, MAGOH, MAP7D1, MARCKS, MARCKSL1, MAT2A, MATR3, MCM5, MDK, MED8, MEIS2,
MEOX1, MEST, METRN, MFAP2, MIDN, MKNK2, MLF2, MRFAP1, MRPL12, MRPL30, MSI1, MTCH1, MYL2, MYL9, NAA38, NAP1L4, NDE1, NDUFA11, NDUFA12, NDUFS2, NEDD4, NME1, NME2, NNAT, NPPA,
NR2F1, NREP, NT5DC2, NUDT4, OAZ1, OAZ2, PA2G4, PACS2, PBDC1, PCBP1, PCBP2, PCBP4, PCNA, PDAP1, PDIA3, PEBP1, PFN1, PGLS, PHB2, PHC2, PHF10, PHF5A, PIN1, PKDCC, POLR2A,
POLR2L, POLR2M, POMP, PPDPF, PPP1CA, PPP1CC, PPP1R14B, PRDX2, PRDX6, PREP, PRKAR1A, PRMT1, PRMT5, PRPF19, PRPS1, PRRC2A, PRRX2, PSMA4, PSMB5, PSMB7, PSMD2, PSMD6, PTBP1, PTMS, PTOV1,
PTTG1, PUF60, RAB8A, RAC1, RAD23B, RAN, RANBP1, RANGAP1, RBBP4, RBMXL1, RCBTB1, RCC2, RCN2, RHOB, RNF10, RNF5, RPL11, RPL22, RPL4, RPS10, RPS15, RPS27L, RPS8, RRM1, RRM2,
SAE1, SAMM50, SAP30L, SAR1A, SDHB, SDHC, SELENOW, SERP1, SERPINF1, SERPINH1, SET, SF3A2, SF3B2, SF3B4, SFPQ, SFRP2, SIVA1, SLBP, SLC25A4, SLC25A5, SLC38A2, SMARCE1, SNAP47, SNRNP27, SNRNP70,
SNRPA, SNRPB, SNRPE, SNU13, SNX17, SOX11, SOX2, SOX3, SOX4, SPSB4, SRP68, SRRT, SRSF1, SRSF2, SRSF6, SRSF7, SRSF9, SSBP3, SSNA1, SSR3, SSRP1, STMN1, SUCLG1, SULF2, SUMO1,
SUMO2, SWI5, TARDBP, TBCB, TCEA1, TCF12, TCF3, TEAD2, TFDP1, TIMM13, TMA7, TMEM147, TMPO, TMSB4X, TOP1, TPM1, TPM4, TPT1, TRIM32, TSPAN3, TWIST1, TXNDC5, U2AF1, UBC, UBE2C,
UBE2D3, UBE2E3, UBE2L3, UBXN1, UQCRC1, UQCRH, USP10, USP5, VAMP3, VASH2, VCP, VDAC3, VEGFB, VIM, VPS72, WBP11, WDR6, XIST, YKT6, YTHDF2, YWHAB, YWHAE, YWHAG, YWHAH, YWHAQ,
ZBED5, ZBTB12, ZIC1, ZNRD2, ZRANB2
